# A549 DASATINIB 100NM 24H

Organism: Homo sapiens
Source: Enrichr library Sciplex Drug Perturbation Signatures 2025
Set type: genes differentially expressed after treatment with a drug or compound
Resource: https://jaspar.elixir.no/

Up-regulated or higher (499):
KIAA0319L, PDE8A, MOSMO, LRRFIP1, EPB41, CAMK2D, PTBP2, CNBP, RAD54L2, LPIN1, VPS35, ANXA1, PRKD1, LSM14A, DIO2, VPS53, ANKRD13C, NOTCH3, SURF4, ACYP2, LARS2, YME1L1, GALK2, HDGF, HECW1,
HCFC1, FUBP1, ATOSA, PPIB, TSEN2, MAP2K5, ITFG1, TMEM135, CMPK1, MAN2B1, IFT81, SON, NFATC3, CNTN1, HDAC1, PDE3A, PSMD2, MCU, MUC5AC, YWHAE, SNRNP40, PLD3, GNAI1, CYFIP1, VGLL4,
UIMC1, ARFGEF2, SLX4IP, SUMO2, ITPR2, NUP153, DUSP16, COLGALT1, DAPK3, ARHGEF11, USP34, LLGL2, USP32, AFF1, CADM2, NFATC2IP, MCEE, CFLAR, SPECC1, EREG, RNF149, TLK1, RCOR1, IDE, ATAD2B,
ZNF609, MICAL3, TNPO1, H2AZ2, PLAAT3, NEDD9, GLG1, MRTFA, RC3H1, TSC22D1, TRIM44, PTPRM, ADAR, CEP57L1, PIR, RAB10, GOLGA4, ALDH3A1, KDSR, EGLN1, SSBP2, NUDT19, WDFY1, HECTD4, MACO1,
MYO5C, SAMD5, NPLOC4, SEC14L4, THADA, ENSA, STXBP4, MED13L, DLGAP3, NCOA3, HLCS, LNX1, TDRP, NFATC2, ANXA4, PDE7B, MLLT3, BICD1, GPRIN3, CEP20, PUM2, SPPL3, STT3B, MED29, RPP38,
CHLSN, SLC45A4, DLG1, KIAA0319, MED13, ANAPC16, PRDX5, GTF2I, KDM2A, ZNF652, SLTM, MAP7, PCED1B, UBE2E1, FBXO36, DNM3, PCM1, PKD1, ITGB5, ATP9A, DROSHA, RBM47, TXNRD1, OTUD7B, LUC7L,
PLCH1, LRRFIP2, AGAP1, MIA2, POU2F1, PDS5A, KDM4A, UBE4B, BLTP3A, KIF11, PPM1G, PLS1, CSGALNACT1, COBL, CLSTN1, USP1, CHD9, TMEM117, GMEB1, MTMR3, TMOD3, ITSN1, IGSF11, CEP192, SHLD2,
LACTB2, RBFOX3, RABGAP1L, PCDH9, TCF7L2, TBC1D5, GRB2, NEDD4L, GPBP1L1, VPS13B, GIPC1, GLIS3, CHMP1A, ENAH, GOSR1, SMC4, DDI2, LAMA4, GPC6, SMARCC2, ALKBH5, SLC35E4, DENND5B, PLPP1, PRRC2C,
ATP2B1, NT5DC3, ABCC2, NCOA6, CEP152, AAK1, TMPO, A4GALT, STRBP, COPS6, HNRNPDL, SH3RF1, ID1, TMEM184B, RNF115, POLK, ASAP1, SMYD3, NOVA1, POLR1A, RNF38, LSAMP, MYO1B, ABCC1, RBL1,
EIF3D, H1-10, PRKCA, DCAKD, BRCC3, PLEKHA6, SLC38A6, FAM20B, CUEDC1, TGIF1, DIAPH2, ELF3, UBE2H, CACNA2D1, CPEB2, ATG7, RERE, MTMR4, MON2, PDE4D, PSMA7, ITPA, TUSC3, FTL, WWOX,
NRP1, ABL1, YLPM1, ACTN4, DCAF10, NTS, SPATS2, TRIM37, FANCL, UBE2E2, MAML3, SPAST, ARHGAP24, DIS3L2, LPCAT3, SAP130, LGSN, CD9, WDR26, CCDC57, METTL3, DMXL2, COP1, LRP1B, MEGF9,
MRPS34, MYADM, BTBD9, KPNA4, PAPSS2, FMNL2, MNAT1, LRRC23, EPB41L1, PTGR1, CNTLN, NF1, EXOC6B, GPBP1, TTC28, SHTN1, CLIP1, MPZL1, CAMKK2, SRGAP2, AGR2, AKAP13, PTPN4, ARMCX5-GPRASP2, ABCD3,
GCLM, ATL2, UBP1, SLC39A11, CLASP2, ECHDC1, RSRC1, DCAF6, DNTTIP2, ELOVL6, TACC1, RNF111, EYA4, SRBD1, UPF2, MTIF2, RESF1, SYT1, WHAMM, TMED3, UBE2G2, ATG10, IFT54, COQ8B, PLEKHA5,
GBE1, MBNL2, ATP6V1A, MTREX, ACACA, CYP20A1, RAD51B, TPD52L1, TEAD1, ZBTB38, SLC30A9, WDR72, SVIL, CDK6, FARSB, SYNE2, CHTOP, PSME3IP1, IBTK, SH3PXD2A, ADAM17, WASF2, AHCTF1, GULP1, NR2F2,
FAM107B, EHD2, IMMP2L, MSH3, ZBTB20, SSH2, RTTN, RAD9A, TMEM41B, GCLC, NDUFS1, AKAP12, PDE1C, ZNF592, MBNL1, LIN52, HMGB1, F11R, RPH3AL, BCAR3, TUBGCP2, RHOBTB1, UBQLN1, RSU1, CD2AP,
ITGA6, MYO1E, TIPARP, ADNP, RORA, SMAD3, AHCYL2, PDXDC1, CPLX2, GAPVD1, POLA1, IL6R, ELP4, PALLD, NEO1, AGFG1, MGME1, PACSIN2, TM9SF4, MAP2K6, OSBPL8, ABTB3, CD38, ALDH3B1, GOLGB1,
ATP6V0A1, USP9X, SMIM44, CTCF, SPATA17, KIF1B, SEMA4B, MACROH2A1, AGO2, EPN2, MARK3, CA12, MOK, TRIP12, THSD4, MACF1, PRXL2A, ATXN7L1, CATSPERB, ANKRD33B, CRADD, SIRT5, PPP1R12B, NUMBL, RASSF3,
BCAS3, UEVLD, ANKS1B, CAMK1D, PARP14, ARHGEF28, VPS8, PDIA5, PRKAG2, TNPO3, PPP6C, BRI3BP, ZMIZ1, ADGRE5, FMN1, ARGLU1, CASTOR2, LDAH, RASAL2, CLEC16A, KANSL1L, TKT, SLC22A23, ABHD3, KRIT1,
LGR4, TSKU, PTPRJ, KMT2E, WWTR1, RRP7A, MPHOSPH9, GOLGA2, PPTC7, EHBP1, COA1, NCOA2, FAM135A, PCCA, CYTH3, GPAT3, RBM15, ACBD6, ABCC4, GATAD2B, PLA2G4A, TTL, GPX2, SIK3, SHCBP1,
ZFYVE9, AP1S3, ELOF1, CMSS1, CENPI, PTGS2, HAGH, UGDH, CSTPP1, CPPED1, MTIF3, NFAT5, KIF3B, NSF, CEMIP2, IGF1R, FBXL20, PDE7A, SPATS2L, PCLO, AOPEP, KCTD1, ATRX, RPL38

Down-regulated or lower (500):
AAGAB, ABCC3, ABHD18, ABTB2, ACSL3, ACTG1, ACTN1, ADGRG6, AHI1, AHNAK, AHNAK2, AKAP1, AKAP9, AKIRIN1, AKR1B1, AKR1B10, AKR1C1, AKR1C2, AKR1C3, AKT3, ALDH1A1, ANK3, ANKRD11, ANKRD17, ANXA13,
ANXA2, AP1G1, AP3D1, APLP2, APP, AQR, ARHGAP26, ARHGEF12, ARID4B, ARIH1, ARIH2, ARPC2, ATP1B1, ATP2A2, ATP5F1C, AXL, B4GALT1, BASP1, BIRC6, BMPR1A, BMPR1B, BOD1L1, BRAF, CAAP1, CACNA1D,
CADM1, CAMSAP2, CANX, CAPZA1, CCNY, CCT4, CD46, CD99L2, CDC42BPA, CDC42SE2, CDK13, CDK17, CEACAM6, CENPF, CEP290, CERS6, CHD1, CHKA, CLDN2, CLIP4, CMIP, CNNM1, CNOT7, CNTNAP3, CNTNAP3B,
COG5, COL27A1, COL4A5, COL5A2, COPB1, CPEB4, CPLANE1, CRIM1, CRK, CRTC3, CUL3, CYP24A1, CYRIB, CYSTM1, DAPK1, DARS1, DDX56, DDX6, DEK, DENND1A, DENND4C, DENND5A, DGKD, DHCR7, DHRS3,
DKK1, DNAJC5, DNPEP, DOCK8, DOCK9, DSPP, DST, E2F3, EEF1D, EFNA5, EIF2S3, EIF4B, ELF2, ELOVL5, ENO1, EPHX1, EPRS1, ERBIN, ERC2, ERMP1, ERRFI1, FA2H, FADS2, FAM13A, FAM222B,
FAT1, FBXL17, FBXO17, FBXW7, FCHSD2, FEZ2, FGA, FGB, FGG, FILIP1, FLNA, FLNB, FN1, FOSL1, FOXP1, FTH1, FUS, GABRB3, GALNT10, GAPDH, GART, GDI2, GFPT1, GLS2, GNB1,
GOLGA3, GPATCH8, GPCPD1, GPRC5A, GRAMD1A, GRAMD1B, GSR, GTF3C1, HACD2, HACD3, HDLBP, HEATR1, HELZ, HERC2, HIF1A, HIP1, HIPK2, HM13, HNRNPC, HSF1, HSP90AA1, HSP90AB1, HSP90B1, HSPA4, HUWE1,
IARS1, IGF2BP3, IPO7, IQCB1, IQGAP1, IREB2, ITGA3, ITGAV, ITGB4, ITPRID2, JMJD1C, JPT1, KANSL1, KCNT2, KDM3B, KIAA1549, KIAA1958, KIF2A, KIFC3, KMT2A, KRT18, KRT7, KRT8, KRT81, KTN1,
LANCL1, LARP1, LARP4, LARP4B, LDLRAD4, LIPH, LMAN1, LOC112694756, LPGAT1, LRBA, LRIF1, LRPPRC, LURAP1L, MACROD2, MAP1B, MAP3K1, MAP3K14, MAP3K3, MAPKAP1, MDM2, MECP2, METTL16, MKI67, MLPH, MORF4L1,
MORF4L2, MPRIP, MSH2, MSN, MTCL1, MTCL2, MTHFD1L, MTUS1, MUC5B, MUSK, MYO10, MYO18A, MYO6, MYOF, NAA25, NAP1L1, NBEA, NCEH1, NCOA7, NCOR1, NCOR2, NDUFAF6, NEDD4, NFIA, NFX1,
NINL, NIPSNAP2, NMT1, NOL10, NOP58, NOSTRIN, NPAS2, NR1D2, NR3C1, NR4A1, NRG1, NRIP1, NTN4, NUCKS1, NUFIP2, NUP210, NUP62, NUSAP1, OSBPL10, OSMR, P4HB, PACS1, PAN3, PAPPA, PAQR5,
PARD3B, PATJ, PCBP2, PCGF5, PCNX1, PCNX2, PCSK6, PCYOX1, PDE4B, PDIA4, PDIA6, PDLIM5, PDXK, PGK1, PGM2L1, PGRMC1, PGRMC2, PHF20, PHGDH, PIK3C2A, PIK3CB, PIKFYVE, PKN2, PKP4, PLCB1,
PLEKHH2, PLOD2, PMEPA1, PON2, POTEF, PPHLN1, PRDX1, PRKDC, PROCR, PRSS23, PSD3, PSME4, PTBP3, PTGES3, PTMS, PTPN12, PTPN3, PTPRK, PTPRS, PUS7, QKI, QRICH1, RAB1A, RAB2A, RAB3GAP2,
RAPH1, RARS1, RASA2, RBM23, RBM33, RBMS2, RDX, RHOF, RHPN2, RIC8B, RICTOR, RNF19A, RNF213, RNF217, RNF4, ROCK2, RPL13A, RPL15, RPL19, RPL29, RPL32, RPL37, RPL5, RPLP1, RPRD2,
RPS11, RPS16, RPS19, RPS2, RPS21, RPS29, RPS5, RSRC2, SBF2, SCN9A, SDC1, SEC11A, SEMA3C, SERINC3, SERPINE1, SF3B3, SFTPA2, SFXN5, SGMS1, SH3D19, SIDT1, SIMC1, SINHCAF, SIPA1L3, SIRT1,
SKIL, SLA2, SLC1A5, SLC20A1, SLC22A3, SLC23A1, SLC25A13, SLC25A2, SLC2A3, SLC35F3, SLC38A1, SLC38A2, SLC3A2, SLC4A7, SLC7A1, SLC7A5, SMARCC1, SNAP25, SNRNP200, SPAG9, SPIRE1, SPRED1, SQSTM1, SREK1, SSH1,
ST6GAL2, STAT3, STK24, STK32B, STK39, SUPT16H, SUPT5H, SUPT6H, TACC2, TAF15, TAGLN2, TAOK3, TASOR2, TBC1D14, TBC1D8, TBCA, TBK1, TBL1X, TCF12, TENM3, TENT4B, TFDP2, TFPI, TGFBI, TGOLN2,
THSD7A, TJP1, TM4SF20, TM4SF4, TMBIM6, TMEM245, TNFAIP8, TNFRSF10B, TNFSF15, TNKS, TNS3, TOM1L1, TOM1L2, TP53I3, TPM1, TPM4, TPR, TRA2A, TRAM1, TRIM28, TRPC4AP, TSPAN14, TTC17, TXN2, UBA2,
UBA6, UBAP2, UBASH3B, UBC, UBE2D2, UBE3C, UBR5, UBTF, UBXN7, UCHL1, URI1, USP36, USP47, USP6NL, VCAN, VCL, VDAC2, VKORC1L1, VMP1, VPS13C, VPS13D, VPS54, VRK1, VWA8, WAC,
WDFY3, WDR41, WIPF1, WNK1, WTAP, WWC1, WWP1, XPO1, XPO7, YAF2, YAP1, YBX3, YIPF4, YWHAG, YWHAQ, YWHAZ, ZC3H7A, ZC3HAV1, ZFAND6, ZFR, ZMYM4, ZNF207, ZNF644, ZNF704, ZSWIM6
